AC-94-YX80_0.01uM
Homo sapiens, Harmonizome dataset NIBR DRUG-seq U2OS MoA Box Gene Expression Profiles

Dose=0.01uM, Loratadine (Novartis, 3957)

Link: https://pubchem.ncbi.nlm.nih.gov/compound/3957
Set type: drug perturbation
Association: gene-drug perturbation associations by differential expression of gene following drug perturbation
Measurement: gene expression by RNA-seq

Increased expression (3):
TIMM8B VAPA ERH

Decreased expression (1):
- ELP2 (elongator acetyltransferase complex subunit 2)
